# Tolmetin_SW 900

Organism: Homo sapiens
Source: Harmonizome dataset Tahoe Therapeutics Tahoe 100M Perturbation Atlas
Set type: drug perturbation
Association: gene-drug perturbation associations by differential expression of gene following drug perturbation
Measurement: gene expression by RNA-seq

Tolmetin perturbation in SW 900 cell line (Tahoe Therapeutics)

Increased expression (100):
MYH9, HIF1A, NAMPT, MAP4K4, FNDC3B, SPTBN1, PLOD2, HSP90AB1, DCBLD2, YWHAZ, PTK2, AHR, ASPH, NRIP1, HNRNPA2B1, ITGA2, NPM1, ITGB1, FAT1, GBE1, ELL2, ZNF292, TPM3, CAB39, SMAD3,
FAM13A, PRELID2, NEK7, PABPC1, XPO1, ANKRD11, PPFIBP1, DST, UBR5, SEPTIN7, APP, HNRNPH1, CTNNB1, PPP1R15A, AFDN, EPS8, RPS2, ACTR3, MSN, PELO, SPRED1, HNRNPA1, IL6ST, RNF145, RAD23B,
AKAP12, YME1L1, HSPD1, CD44, TNIP1, ADAM17, GPCPD1, FHIP1A, CALM2, MACF1, ARRDC3, VAPA, SRRM2, OGA, ABCA1, PRRC2C, RAB8B, WAC, SLTM, RPL3, SMYD3, TFG, B4GALT5, SVIL, ANLN,
CENPF, CD109, PSMD14, NCKAP1, TRIO, JMJD1C, MATR3, SPRED2, RICTOR, RTN4, HSPA8, ARHGAP5, YAP1, EIF4A1, KDM6A, MT2A, NFE2L1, RIOK3, AHNAK, GPRC5A, WWTR1, UBA6, GPAT3, SHB, SLC20A1

Decreased expression (100):
NRG1 CYP1B1 PTGS2 FN1 HMGA2 GAPDH SQSTM1 P4HB CANX HLA-B STC2 HSP90B1 GLIS3 FTH1 TMSB10 PTMA EXT1 MRPS6 LOC102724023 SCD AEBP2 RAI14 TMEM165 EFNA5 ZSWIM6
NDRG1 S100A6 INTS6 HSPA5 IFI27 SLC5A3 AHRR FTL RAB7A SPDYA PALLD SYT1 ASH1L FBN1 SOX4 CPEB4 ENO2 HERC4 HMGA1 ZFP36L1 SEC31A ITGA1 AKAP9 SERPINE2 HLA-A
EGR1 LIMCH1 LMNA TFPI2 ACTG1 ABL2 AHI1 FOS PLCB1 USP34 LOX RANBP17 TBC1D22A PDE4D RBM47 TNS3 LRRC23 KRT81 IL6 FAM20C TMEM263 ZCCHC7 CALR PHLDA1 ADIPOR2
VEGFA PDLIM5 ATN1 RASAL2 CTSD TGFB1 GFPT1 IGFBP3 MBD5 CADM1 GNAS UGDH ANKHD1 FOSB CD55 ACBD3 ZC3H12C IRF2BP2 GNB1 CDK13 BSG MYADM ARF4 VCL CAMK1D
